GSE241036 0 V 3 ETHANOL MOUSE
Mus musculus, Enrichr library RummaGEO DrugPerturbations 2025

Study: GSE241036
Set type: genes differentially expressed after treatment with a drug or compound
Resource: https://rummageo.com/

Up-regulated or higher (1369):
Arpc2, Rnf2, Atf2, Camk2d, Srpk1, Tceal9, Socs6, Mtmr14, Nup188, Ythdf2, Elp5, Fermt2, Mmp24, Sac3d1, Tent2, Gpatch4, Cab39, Tsr1, Shtn1, Bcar1, Cd276, Foxp4, Hprt1, Washc5, Atg12,
Eif3e, Tbc1d15, Arhgap12, Rrad, Erap1, Tcea1, Pum2, Nbeal1, Map4k5, Itga2, Hnrnph2, Jcad, Gnl3, Plaa, Bnip3l, Ppp4r2, Pum3, Wac, Stk40, Psmd5, Dlgap4, Mitd1, Rnf4, Slc16a3, Creb5,
Maoa, Ranbp1, Cmtr1, Mtpap, Ahctf1, Ccdc127, Emd, Mtap, Ajuba, Tab2, Psmd4, Pigm, Rpl18a, Oser1, Vdac2, Zfp202, Sars1, Zc3h15, Afg3l2, Ube2d3, Tax1bp3, Rars1, Nsd2, Apobec1, Atg9b,
Panx1, Trim47, Tmtc3, Rtp4, Tcerg1, Map3k2, Uchl3, Cep192, Abcf2, Mfap3, Pcna, Irak3, Ets1, Dars1, Lrrc8d, Dsn1, Tug1, Kctd10, Sfpq, Fam220a, Prss56, Baz1a, Psma5, Fbxo7, Cul1,
Tap1, Prkaa1, Gtpbp6, Vps35, Vps50, Plekhj1, Smc6, Utp4, Smurf1, Mtdh, Eif2s2, Nup54, Fbxo30, Pop1, Gadd45a, Pkn1, Sack1h, Scpep1, Ctcf, Ube2q1, Tex30, Ppil3, Pelo, Nkapd1, Med21,
Stam2, Dtx2, Ier3, Taf1d, Cttn, Wbp11, Tlcd3a, Atf6, Tomm5, Gpalpp1, Cct5, Kctd3, Pip4p2, Sanbr, Ptbp3, Trmt10c, Slc39a10, Ddit3, Rap2b, Carhsp1, Polr3d, Mapk7, Lrrfip1, Cldn4, Smg5,
Vcf1, Ctps1, Ubl4a, Fosl1, Ankrd50, Kpna4, Rnf44, Iqgap1, Smad3, Atp10a, Nhsl3, Hif1a, Rps11, Rpusd4, Stk4, Capn2, Parp14, Rps26, Utp15, Ddx27, Dppa5a, Zfp143, Cdt1, Serbp1, Ccnc,
Pim2, Zcchc9, Eif2ak2, Polr2a, Nop14, Spdl1, Colec12, Ywhaz, Dcaf13, Tank, Cdv3, Ube2z, Rnh1, Tlk2, Gng12, Zbtb21, Septin2, Spin4, Sh3glb1, Arf6, Rab11a, Ide, Qtrt1, Set, Oxsr1,
Ppp1r13b, Tpm3, Slc39a4, Trim33, Mlkl, Taf1c, Ampd3, Rbm43, Ptcd1, Wdr36, Rcc2, Serinc5, Ube2q2, Rpl23, Ralgapb, Parp4, Tes, Rsu1, Fiz1, Zbtb2, Osmr, Ruvbl1, Tpd52, Ppp1r12a, Pwwp2b,
Ube2d2a, Dazap2, Cpsf4, Cnot11, Txnrd1, Stambpl1, Wdr77, Rsl24d1, Dcp2, Ca13, Tmem154, Glce, Med7, Prr13, Slc35f6, Pfkl, Slc20a2, Thoc1, Asb6, Clcn6, Plxna1, Mcm7, Usp12, Nifk, Itga3,
Eif2s1, Snx1, Morc3, Ddx31, Txnl1, Dis3, Map1s, Ints12, Ddx10, Rab33b, Adss2, Exoc6b, Cd14, Setd2, Prpf19, Ccl5, Reep5, Csnk2a2, Psmd1, Rab6a, Psmd8, Anp32b, Kif5b, Cd2ap, Iffo2,
Efr3a, Urb2, Smg8, Retreg1, Isg20, Sos2, Prpf3, Alkbh5, Eif4ebp1, Nr2c2ap, Stx12, Eif3a, Ube2j1, Lamtor3, Hnrnpa1, Picalm, Tsc22d2, Cd274, Tapbp, Tcp1, Atp6ap1, Nup214, Tmem209, Ctnnd1, Vcl,
Mthfd2, Klhdc2, Tanc2, Mbtps2, Trip10, Ly96, Vps37b, Tagln2, Rab22a, Hgsnat, Nufip1, Ints11, Utp18, Nfx1, Impact, Dot1l, Parp12, Tubgcp4, Nfxl1, Tfe3, Septin7, Taok1, Upp1, Adm2, Sms,
Pus7, Atxn3, Prmt1, Xrn2, Epc2, Icam1, Rps6ka3, Pogk, Ctdnep1, Gbe1, Nsa2, Pafah1b3, Rab31, Pkn2, Pawr, Ube2v2, Khdc4, Dgkd, Mob1a, Phactr4, Gps2, Pank3, Rpl12, Ogg1, Asns,
Abcc1, Gars1, Bend3, Med13, Sgpl1, Mospd1, Ilf3, Sowahb, Sec24b, Top3a, Kif20a, Rdh10, Atp2b1, Rnf213, Foxred2, Klf16, Caml, Pcgf5, Wdr43, Fbxl14, Runx1, Kctd5, Ctns, Dhx40, Larp4,
Coxfa4l2, Lrif1, Vps11, Nt5c3, Cited2, Dvl2, Znhit6, Kat7, Cfdp1, Mta2, Kics2, Mcm6, Cdca4, Rsl1d1, Flnb, Txndc9, Ebna1bp2, Tm9sf4, Pxdc1, Slc35e4, Mrpl40, Hmga1, Rpl21, Sertad1, Dkc1,
Arrdc4, Zranb2, Ncdn, Lyrm4, Pwwp3b, Sccpdh, Prcc, Ttc1, Ikbkg, Ecpas, Usp16, Ddx21, Atp6v1h, Traf6, Cndp2, Actg1, Trim54, Dbndd2, Dhx58, Map4, Mettl16, Fam135a, Sh2d5, Exosc1, Atxn2l,
Hmgxb3, Desi2, Eif5, Ppp4r1, Cldnd1, Cyb5r1, Ube2o, Arg2, Rnf19b, Rpp14, Clcn7, Tmod3, Dnaaf5, Marchf7, Zc3hav1, Polk, Zfx, Cyp51, Elavl1, Csde1, Khdrbs1, H2ax, Pnp, Ppp1r42, Smarcad1,
Zdhhc5, Mcph1, Zbtb1, Psmd7, Btg3, Gsr, Nsrp1, Bcl2l14, Blcap, Cystm1, Fastkd3, Bzw1, Yap1, Cep170, Rap1gds1, Hivep2, Brd4, Prkx, Mcm3, Igsf8, Ipo5, Zfyve16, Adar, Nop56, Eri1,
Brd7, Arl5b, Npm3, Tgm2, Vangl1, Lats1, Nop58, Dhx33, Ankrd49, Ammecr1, Zfp518a, Cdk12, Ahr, Zdhhc20, Vapa, Arl8b, Btc, Rps24, Eya3, Hax1, Ctdspl2, Pcm1, Gna13, Pold3, Fam133b,
Psmc6, Seh1l, Cstb, Itga6, Atp6v1b2, Acbd3, Kars1, Kdm2a, Kdm3a, Parg, Fer, Eed, Dhx37, Lims1, Dync1li1, Ubap1, Atg2a, Abcb1b, Ccnl1, Net1, Myadm, Rnd1, Fchsd1, Gnb1, Tcof1, Tjp1,
Gnai3, Lin54, Qrich1, Sh3pxd2b, Mier3, Cdc42, Impdh1, Susd1, Cep83, Rybp, Pi4k2b, Atp6v0c, Sdcbp, Kpna1, Cct6a, Cd9, Mif, Xpo6, Slpi, Ugcg, Nabp1, Cdc5l, Atp6v1c1, Wdr5, Isg15,
EIF2S3, Pabpc1, Mafk, Kpna3, Wdr3, Nip7, Cd151, Stxbp3, Faf1, Rbm45, Pkp2, Zfp335, Tmem185b, Dnttip2, Rps4x, Nr1h2, Btf3, Bag2, Rpf1, Dnttip1, Rbm7, Lsm14a, Rbbp8, Tead1, Epc1,
Atic, Plod3, Tubb4a, Fbxo45, ZNF7, Traf2, Rabif, Atp1b3, Gab2, Cct2, Ifi35, Ppfibp2, Axin1, Map2k1, Prkci, Rlim, Eif5b, Rbbp7, Sptan1, Samd9l, Trmt10a, Prmt5, Pip5k1a, Nhp2, Dcaf12,
Ywhag, Map2k4, Gpbp1, Aldoa, Ap2b1, Itgb1, Casc3, Xpo5, Mark2, Slc39a6, Leprotl1, Smcr8, Pbdc1, Rpl17, Fth1, Topors, Qki, Ctsl, Fhip1b, Usb1, Mef2a, Tmsb10, Adam10, Hspbap1, Itpkc,
Ppp4c, Ints8, Fnbp4, Rala, Camsap2, Gatad2a, Ccdc6, Kif2a, Usp14, Apex1, Rrp8, Ccp110, Rtn3, Sacs, Paip2, Aff1, Rrp7a, Ero1a, Tbpl1, Spats2, E2f4, Ptpn14, Phospho2, Casz1, Gla,
Rad50, Pdp1, Papola, Sf3b4, Rpl32, Angpt2, Vps4b, Mapkapk2, Chtf8, Sox9, Cdk13, Pes1, Chml, Aldh18a1, Sstr5, Stk10, Rffl, Eea1, Psors1c2, Srxn1, Dr1, Zhx2, Zkscan6, Adm, Wasf2,
Eif4g2, Tigd2, Eif4e2, Gls, Tbrg1, Pdlim7, Med10, Sirt1, Dnajc8, Ankrd37, Ppan, Gtf2b, Eif4a1, Litaf, Slc40a1, Rhog, Ttc27, Ttc9c, Clns1a, Spire1, Plp2, Arhgef5, Tdrd7, Krt18, Toe1,
Vps35l, Rbm15b, Plekha3, Ptpn12, Stk24, Ppp2r5b, Sptlc2, Ankfy1, Clasp1, Capza1, Crct1, Wdr1, Khsrp, Chd4, Ddx41, Bin1, Chchd4, Smox, Purb, Slc7a11, Arl6ip5, Trim27, Prkar1a, Usp48, Cep43,
Pwp1, Dph2, Atad2, Pafah1b2, Sipa1l3, Esco1, Vrk3, Egln3, Prmt3, G3bp1, Ppid, Ppp1r15a, Cpd, Isg20l2, Pdgfa, Pgm1, Mtpn, Eif2b2, Metap2, Donson, Reps1, Il17ra, Rnd3, Smg7, Usp32,
Rnf115, E2f5, Impdh2, Utp11, Ifngr1, Sumo2, Ptrh1, Msh3, Mettl6, Nkrf, Taf3, Traf3ip2, Elf3, Dnmt1, Drc4, Trp53, Pdzd8, Nol8, Polr1f, Ost4, Ppia, Ino80e, Golga7, Dbf4, Coro1c,
Gyg1, Hspa9, Brd2, Lonrf3, Nol9, Stk38l, Kbtbd2, Cnot4, Rps3a1, Vhl, Wdr48, Atosb, Tpm1, Polr1g, Xaf1, Tdg, Dusp16, Rae1, Actr2, Rigi, Wdr75, Afg2a, Ddb1, Pds5a, Tuba1b,
Cfl1, Ipo4, Shc4, Alcam, Mapre1, Ddx3x, N4bp1, Dync1i2, Prdx1, Pea15a, Slc9a8, Trim44, Ist1, Sack1g, Tomm70a, Smagp, Eif6, Ubqln2, Zswim8, Svil, Il4ra, Kansl2, Dusp10, Tpr, Hspa4,
Atf1, Ctdp1, Tgfa, Suco, Gpatch3, Mex3c, Noc3l, Mthfd1l, Rab20, Rac1, Gar1, Pabpc4, Phf13, Tab3, Zwint, Rela, Aida, Vps37c, Sap30, Tprn, Cdc42ep1, Ap1m1, Herc6, Esd, Cdkn2b,
Raver1, Cep170b, Slu7, Rlf, Ro60, Tmem109, Pcf11, Duox2, Ddx52, Rab11fip1, Thumpd1, Fbxo38, Ywhah, Trak2, Stx3, Tasor2, Rbbp6, Tnip1, Ercc6l, Rps6ka4, Lrrfip2, Cxadr, Ap5b1, Ndrg1, Hnrnpu,
Tpd52l2, Rchy1, Sfr1, Ric8a, Pno1, Pak1ip1, Orc5, Lcp1, Ippk, Gtpbp4, Hsp90ab1, Tpp2, R3hdm1, Rpf2, Ralbp1, Smad2, Wdr55, Smad4, M6pr, Pafah1b1, Chd1, Adnp2, Carnmt1, Tnfaip1, Sae1,
Mast4, Cbfb, Cd68, Rhoa, Spty2d1, Rad18, Wiz, Atad1, Slc6a8, Nsfl1c, Pgd, Dyrk1a, Trim21, Ascc2, Glmp, Topbp1, Acot9, Chmp4c, Ifrd1, Steap4, Nedd4l, Akirin2, Avl9, Bmpr1a, Zfand2a,
U2surp, Ipo7, Mapk6, Dmtf1, Adrm1, Mre11a, Snx5, Il36g, Diaph2, Mad2l1, Gsk3b, Cdk4, Psmd10, Tor1aip1, Rin1, Clic1, Ccdc71l, Wipf2, Slc12a2, Ints13, Abl2, Nup98, Unc119b, Imp4, Ddx18,
Micall1, Get3, Thg1l, Txnl4b, Psip1, Cul4b, Pkmyt1, Utp23, Ythdf1, Trnt1, Bak1, Jade3, Nup153, Plpbp, Arpc3, Tent4b, Plcxd2, Cdk17, Phf10, Samd4b, Rnf31, Rpl6, Spg21, Tmem68, Nob1,
Mff, Sf3a2, Sephs1, Celf1, Gak, Mak16, Rnf217, Sf1, Aaas, Igf2bp1, Dgcr8, Neurl3, Ube2i, Fam53c, POM121C, Lyset, Nub1, Naa25, Zfr, Rtkn, Naf1, Klf7, Eif3b, Usp25, Itgav,
Cbll1, Atxn10, Lysmd3, Ptbp1, Nucleolin, Senp6, Rack1, Mcmbp, Nck1, Eif3f, Duoxa2, Mybl1, Degs1, Smyd5, Dhx15, Jak2, Mettl3, Klhl28, Gnl2, Uba2, Trim28, Clcn5, Tbk1, Atf4, Aak1,
Iars1, Mknk1, Ifih1, Agpat5, Nckap1, Uhrf2, Llgl1, Gcnt2, Wdr46, Efl1, Mapk1ip1l, Ptpn2, Slc30a4, Vars1, Tpm4, Cdkn1a, Fxyd1, Washc4, Ago2, Enpp4, Septin10, Herpud2, Arhgdia, Bcl2l1, Rnf11,
Scn8a, Zdhhc18, Ergic2, Krr1, Kras, Cul3, Gprc5a, Sav1, Timm8a1, Stam, Reep4, Clint1, Rnmt, Hnrnpk, Rxylt1, Dusp4, Man1a2, Mtfr2, Pgam1, Nfkb1, Enoph1, Ptges3, Ssb, Mrpl38, Npat,
Hsdl1, Lrrc41, Ndfip2, Rsbn1, Dstn, Arhgap21, Sinhcaf, Naa20, Slc7a5, Cast, Xk, Tor1aip2, Trip6, Igf2bp2, Arid5a, Dcun1d5, Slc26a1, Phldb2, Uba6, Dctn4, Qars1, Fam50a, Cln5, Jmjd6, Ccnyl1,
Ralb, Rras2, Rnps1, Daxx, Mnt, Riok3, Ipo9, Fam162a, Skil, Irf9, Rad23b, Gng5, Ets2, Rpl29, Zswim4, Pals2, Srf, Peak1, Chic2, Slc48a1, Tnfrsf12a, Spint2, Brox, Foxj3, Slc25a37,
Pa2g4, Rpsa, P4ha2, Matr3, Eaf1, Mkrn1, Abca5, Pdcd6ip, Ppp3cb, Crk, Kmt5a, Rpl7, Ptpn23, Sbno2, Npm1, Gmeb1, Rpl23a, Bmp8b, Tuft1, Dst, Pkm, Dnajc2, Sowahc, Zpr1, Clic4,
Hgs, Scamp4, Agps, Actr3, Rheb, Chka, Zfp593, Slc2a1, Dek, Rpl19, Htatip2, Tubb6, Zfp800, Atp13a3, Rbm41, Ell2, Sltm, Mfsd11, Dppa3, Togaram1, Suz12, Ctnna1, Smarcc1, Smarca5, Maea,
Arih1, Hectd2, Fam114a2, Ubap2l, Cfap157, Cyp20a1, Fst, Hmox1, Ercc1, Smap1, Tex10, Trib3, Zfp207, Pak2, Specc1, Snx18, Katnbl1, Plet1, Otud4, Rock2, Bloc1s2, Fbxw11, Shoc2, Nras, Arpc1b,
Qser1, Taf4b, Kti12, Ak6, Fhl3, Wapl, Kdm1a, Ubap2, Phf3, Patl1, Rbm38, Sf3b3, Zzz3, Rab35, Tjp2, Dnajc5, Ppp1r13l, Slc10a3, Phf23, WASHC2C, Crtc2, Fbxl5, Atp6v1f, Mrgbp, Nrip1,
Thrap3, Hnrnpf, Ppp1r2, Ctnnb1, Sntb2, Mob3a, Mcl1, Phc2, Siral2, Nars1, Rps7, Ube2d1, Med15, Traf3, Ezh1, C1qbp, Ywhab, Ascc3, Fmr1, Map3k6, Fkbp1a, Hdgf, Ktn1, Ptpn11, Pck2,
Fzr1, Mier1, Dnaja2, Ppp2r2a, Actb, Rbis, Rdh11, Polr3e, Slc3a2, Akap13, Psmd11, Cap1, Mdm2, Rad21, Sugt1, Snx4, Dcaf10, Nop2, Flvcr1, Ier5, Pygo2, Ccne2, Champ1, Cnih4, Psat1,
Lrrc42, Snapc1, Utp3, Rpl14, Sdad1, Ppig, Hat1, ZNF384, Ccdc50, Eif3m, Pdcl3, Eif3l, Aftph, Aimp2, Cnot7, Slc61a1, Tsg101, Chac1, U2af2, Ift57, Tomm20, Nop16, Zdhhc13, Kpnb1, Knop1,
Sestd1, Noc2l, Zeb1, Smndc1, Nrf1, Neo1, Prps1, Tnks2, Taf5l, Mast2, Arl2bp, Fosl2, Bmp2k, Pprc1, Pcgf6, Elf1, Chaf1b, Trex1, Zc3h12a, Trmt61a, Lasp1, Rmp64, Hmgcs1, Arl8a, Tax1bp1,
Ino80c, Scaf8, Zbtb18, Usp7, Elmo1, Pfn1, Max, Golph3, Lyar, Rassf1, H3-3B, Lysmd2, Cpsf6, Dnajc21, Pnpt1, Aatf, Agfg1, Tma16, Zbtb35, Esf1, Apaf1, Xpnpep1, Cnot2, Naa40, Slc16a1,
Rpl35, Hacd2, Gemin5, Exoc5, Abi1, Dimt1, Ywhae, Manba, Lrp8, Rc3h2, Strn3, Dyrk3, Akt1s1, Ppp2cb, Lig1, Rubcn, Etf1, Prdm4

Down-regulated or lower (929):
Aadat, Aamdc, Aard, Abat, Dcc, Abcc6, Abcc9, Abcd3, Abcg5, Abcg8, Abhd14b, Abhd15, Abhd18, Abhd3, Ablim3, Acaa2, Acad11, Acad8, Acad9, Acadl, Acadvl, Acbd5, Ackr5, Acox1, Acox2, Acp2,
Acsm1, Acsm3, Actn2, Acvrl1, Adam11, Adam33, Adamts10, Adamts19, Adamtsl3, Adap1, Adap2, Adcy7, Adcy9, Adgra2, Adgre1, Adgre5, Adgrf5, Adgrg3, Adgrl1, Adgrl4, Adh4, Adk, Afap1l1, Agl, Agmat,
Agpat3, Agt, Agxt2, Aif1, Aim2, Akap1, Akna, Akr1e1, Akr7a5, Aldh2, Aldh4a1, Aldh5a1, Aldh8a1, Alox5ap, Amacr, Amdhd1, Amigo2, Amotl1, Amph, Amt, Anapc13, Angptl6, Ank2, Ankrd46, Ankzf1,
Antkmt, Apbb1ip, Apoa5, Apoc4, Apoe, Apoh, Aqp1, Aqp11, Araf, Arap3, Por, Arhgap19, Arhgap10, Arhgap30, Arhgap31, Arhgap4, Arhgap45, Arhgap9, Arhgdib, Arhgef10, Arhgef15, Arhgef6, Arrb1, Arrb2, Arvcf,
Asah2, Asb13, Atp11c, Atp13a2, Atp5f1e, Atp5mc3, Atp7b, Atraid, Atrnl1, Avpr2, Axl, Azgp1, B3galt1, B4gat1, Baat, Bace1, Bahcc1, Bbox1, Bcar3, Bcat2, Bckdha, Bckdhb, Bcl7a, Bcl9l, Bco2,
Bicra, Bloc1s5, Bmf, Bscl2, Btbd2, Btk, Btnl9, C1qa, C1qb, C1qc, C1qtnf1, C1qtnf2, C2cd2l, C3ar1, C5ar2, Calcrl, Calhm2, Camta2, Cant1, Cavin2, Cbr4, Ccbe1, Ccdc141, Ccdc159, Ccdc62,
Ccl19, CCL21, Ccm2l, Ccr6, Ccs, Cd22, Cd300a, Cd300lg, Cd37, Cd38, Cd3d, Cd55, Cd5l, Cd86, Cdc50b, Cdh13, Cdh18, Cebpa, Cep250, Cers4, Cers6, Cfap68, Cfp, Chad, Chchd2,
Chd3, Chdh, Chn2, Chp2, Cideb, Cisd1, CKMT1B, Clec14a, Clec1b, Clec4f, Clec4g, Clec9a, Clmn, Cnpy2, Col18a1, Colec10, Coq3, Coq9, Coro2b, Cox4i1, Cpn2, Cpox, Cpq, Cpt2, Cpxm2,
Cryl1, Csf1r, Csf2rb, Cspg4, Ctbp2, Ctcfl, Ctif, Ctsh, Ctso, Ctss, Cuedc1, Cux1, Cxcl12, Cyb5rl, Cyba, Cybb, Cpn1, Cyp19a1, Cyp4b1, Cyp4x1, Cyria, Cysltr1, Cysltr2, Cyyr1, D2hgdh,
Dchs1, Dcn, Ddr2, Ddrgk1, Ddt, Def8, Dennd1c, Dennd2a, Dennd2d, Dennd4b, Deptor, Dgka, Dglucy, Dhdh, Dhtkd1, Dio1, Dkk3, Dlc1, Dlg4, Dmpk, Dnase1l3, Dock10, Dock11, Dock2, Dock8,
Dok2, Dolpp1, Dpep1, Dpp4, Dpys, Dpysl4, Dqx1, Dse, Dtd2, Dysf, Dzip1l, Ebpl, Ece1, Ech1, Echdc2, Ecm1, Egfl7, Ehbp1l1, Ehd3, Lbp, Ei24, Eif4ebp2, Elac1, Elovl2, Emilin1,
Eng, Engase, Enpp1, Enpp3, Entpd1, Entrep1, Epas1, Hlf, Epb41l4b, Epha1, Epn1, Eps8l1, Erbb3, Erg, Etfb, Etfbkmt, Eva1b, Evi5l, Exoc3l, F12, Faah, Fabp7, Fads6, Fahd1, Fam171a1, Fam20a,
Fbf1, Fbxo3, Fbxo8, Fbxo9, FCGR1A, Fchsd2, Fcrl6, Fermt3, Fev, Fgd5, Fgf1, Fgf12, Fgfr3, Fign, Filip1l, Fkbp15, Fli1, Flt1, Flt4, Fmo1, Fmo2, Fmo5, Fnbp1, Fndc1, Ftcd,
Fuca1, Fut7, Fxyd1, Fxyd3, Fyco1, Fyn, G6pc1, Ganc, Gas1, Gatd1, Gatd3a, Gatm, Gba2, Gbgt1, Gcdh, Gcgr, Rgs16, Ggcx, Ghrl, Gimap1, Gjb2, Glo1, Glt1d1, Gltpd2, Glud1,
Glul, Glyctk, Gna14, Gna15, Gne, Gng2, Gngt2, Gp6, Gp9, Gpcpd1, Gpihbp1, Gpr146, Gpr65, Gramd1b, Grb14, Grb7, Greb1, Grhpr, Grik3, Grip2, Grtp1, Gstz1, Gtf2i, Gys2, Gzf1,
H2az2, H6pd, Habp4, Hacd3, Hacd4, Hacl1, Hagh, Hao1, Hebp1, Hectd3, Hfe, Hhipl1, Hic1, Hint2, Hint3, Hip1, Hjurp, Hjv, Hk3, Hlcs, Hnf1a, Hnf4a, Hnrnph3, Hoga1, Hopx,
Hpgds, Hpn, Hsd11b1, Hsd17b4, Hspa12a, Hspa12b, Hspg2, Hyal1, Hykk, Icos, Ido2, Ift140, Ift172, Igfals, Igfbp4, Igfbp7, Igip, Igsf6, Il16, Il1b, Inhbc, Inmt, Inpp5d, Ipo8, Iqgap2,
Irf8, Irs1, Isoc1, Itga1, Itga4, Itga9, Itgal, Itgb3, Itpkb, Itsn1, Ivd, Kalrn, Kank1, Kank3, Kcnab2, Elk3, Kcnip3, Kcnj10, Kcnj15, Kcnk1, Kcnk13, Kcnk6, Kcnn2, Kctd12, Kdr,
Kif13a, Kif7, Klc4, Klf1, Klhl3, Klhl36, Klhl5, Klhl6, Klkb1, Klrk1, Kmo, Kmt2d, Ksr2, L2hgdh, Lactb, Lama1, Lamp2, Lamtor4, Laptm5, Lars2, Lbh, Lcat, Lfng, Lgalsl, Lhfpl2,
Lifr, Lipe, Lonp2, Lrat, Lrp1, Lrp4, Lrpap1, Lrrc25, Lurap1l, Ly86, Madd, Maf, Magix, Man1c1, Man2b1, Man2b2, Maob, Map3k13, Gck, Map4k2, Gckr, Marchf6, Marcks, Marveld1, Masp2, Mat1a,
Mc3r, Mcc, Mccc1, Mccc2, Mcee, Mcemp1, Mctp1, Me3, Mef2c, Megf9, Meis3, Mertk, Mfap2, Mfn2, Mgam, Mical3, Micos13, Mief2, Miga2, Mims2, Mkx, Mlxipl, Mmp27, Mmrn1, Mmut,
Mn1, Mpc2, Mpst, Mrc1, Mrpl14, Msr1, Msrb1, Mtarc2, Mtch1, Mttp, Mtus1, Mustn1, Mxd4, Mxra7, Mylip, Mylk, Myo1g, Myo6, Myorg, N4bp2l1, Naa60, Naprt, Napsa, Nat9, Nav1,
Ncf2, Nckap1l, Ncr1, Ndrg3, Ndufa2, Ndufa6, Ndufb10, Ndufb6, Ndufs7, Necab1, Nfia, Nfic, Nfs1, Nherf2, Niban1, Nipsnap1, Nit2, Nkd1, Nkg7, Nlrp6, Nme3, Nmrk1, Nnt, Nod1, Notum,
Npr1, Nr1h3, Nr1h4, Nr1i2, Nr2f1, Nr2f2, Nr2f6, Nr5a2, Nrros, Nrxn1, Ntn1, Ntng2, Ntrk2, Nudt1, Nudt12, Nwd2, Oaf, Ogn, Oit3, Oplah, Osbpl1a, Otc, Otx2, Oxr1, P2rx7,
P2ry12, P2ry4, P4ha3, Palm, Pank1, Pappa, Paqr9, Patz1, Pax9, pc, Pcbd1, Pcbd2, Pcca, Pccb, Pck1, Pcmtd1, Pcsk5, Pdcd4, Pde7b, Pdf, Pdgfd, Pdk2, Pdlim4, Pdzk1, Per3,
Pex11b, Pex11g, Pex16, Pex19, Pgbd5, Pglyrp2, Phactr2, Phka2, Phyh, Pid1, Pigr, Pik3c2b, Pik3cd, Pik3cg, Pink1, Pitpnm2, Pitpnm3, Pla2r1, Plbd1, Plcb2, Plcb4, Plek, Plekha6, Plekhb1, Plekho1,
Plin5, Pllp, Plod1, Plppr5, Plvap, Pnkd, Rbp4, Pou2af1, Pou5f2, Ppara, Ppargc1b, Ppm1b, Ppp1r16b, Ppp1r9a, Ppp1r9b, Ppp6r2, Prdm16, Prex1, Prickle1, Prkch, Prlr, Proc, Prox1, Proz, Prss53,
Psen2, Tep1, Ptpn6, Ptprb, Ptprd, Ptpru, Pxmp2, Pxmp4, Tns1, Pyroxd2, R3hdm4, Rab39a, Rab3d, Rab3il1, Rac2, Ramp1, Ramp2, Rap1gap, Rasa3, Rasa4, Rasgrp4, Rbl2, Rbm47, Rcsd1, Reep6,
Rgl1, Rgs14, Rgs5, Rims3, Ring1, Rinl, Rnf150, Rnf43, Rogdi, Rpl10l, Rpl13, Rpl3, Rpl34, Rps27l, Rreb1, Rtp3, Rxra, S100a6, S1pr1, Safb2, Samd14, Scarb1, Scarb2, Scarf1, Scrn2,
Sdc3, Sdhaf4, Sdr9c7, Sec14l2, Sec16b, Sec22c, Selenoo, Sema3f, Sema4g, Sema6a, Sema6d, Sephs2, Sepsecs, Sla, Septin1, Serpind1, Setbp1, Sfxn5, Sgpp1, Sh3bp5, Sh3kbp1, Shpk, Siglec1, Sipa1l2, Sirpa, Sirt3,
Slc10a5, Slc11a1, Slc12a7, Slc15a3, Slc16a12, Slc16a9, Slc17a3, Slc1a2, Slc22a17, Slc22a3, Slc25a13, Gda, Slc25a16, Slc25a34, Slc27a2, Slc27a5, Slc27a6, Slc2a2, Slc2a9, Slc35d1, SLC35E2B, Slc38a1, Slc38a4, Slc43a2, Slc43a3, Slc44a2,
Slc49a3, Slc6a13, Slc6a7, Slc7a8, Slc8a1, Slc9a9, SLCO1B3, Slco2b1, Smad6, Smarca2, Sned1, Snrk, Snx20, Soat1, Sod3, Sorbs3, Sox5, Sox6, SPATA31F1, Spi1, Sprn, Sptbn2, Srr, Srsf5, Ssbp3,
Ssbp4, St3gal3, Stab1, Stab2, Stac2, Stard10, Stard5, Stard7, Stard8, Stim1, Sting1, Stk16, Stox2, Sucnr1, Suox, Susd3, Syt1, Taok2, Tbc1d16, Tbkbp1, Tbx2, Tbx21, Tbxas1, Tcea3, Tcf7l2,
Tcn2, Tdo2, Tef, Tek, Tfcp2, Tgfbi, Tgfbr3, Thoc5, Thrb, Tie1, Tinagl1, Tln2, Tlr8, Tm2d2, Tm6sf1, Tmc8, Tmed4, Tmem100, Tmem126b, Tmem132a, Tmem132e, Tmem150b, Tmem204, Tmem205, Tmem219,
Tmem220, Tmem250, Tmem273, Tmem53, Tmprss6, Tmsb4x, Tmt1b, Tnfaip8, Tnfrsf11a, Tnfrsf21, Tnrc18, Tnrc6c, Tob1, Tpcn1, Tpo, Trak1, Trarg1, Trmt2b, Tro, Trp53inp2, Trpv4, Tsen34, Tshz2, Tspoap1, Tst,
Ttc36, Ttc38, Ttc7, Ttyh3, Tubb1, Txndc15, Tyrobp, Tysnd1, Ucp2, Ulk2, Unc5cl, Unc93b1, Upb1, Uros, Ushbp1, Usp40, Vamp5, Vamp8, Vav1, Vipr1, Vkorc1, Vsir, Vstm4, Vwce, Vwf,
Was, Wbp1l, Wfdc1, Wipf1, Wls, Wwc1, Xylb, Xylt2, Zcchc24, Zeb2, Zfand1, Zfp366, Zfp467, Zfp512b, Zfp750, Zhx3, Zkscan7, Zmym3, ZNF362, ZNF395, ZNF707, ZNF839, Zranb3, Zzef1
